# CPC004 HCC515 24H-prednisolone hemisuccinate-10.0

Organism: Homo sapiens
Source: Enrichr library LINCS L1000 Chem Pert
Set type: genes differentially expressed after treatment with a drug or compound
Resource: https://clue.io/

Up-regulated or higher (73):
SSBP2 POLR2E ADRA1A APEH NCK2 ABHD2 C1QA BUB1 PNLIPRP2 GH1 GTF2H2B ACO2 BTBD2 ITGA5 TRIM13 APC2 GOLGA1 PIGV KIF1B ING1 BMP8A EPS15 FLT1 GIT2 ZWINT
CDC14B EPS8L1 BAZ2A C1QB HTR2C FLNA WIPF2 CLCNKB ITGB3 GNL3L RAP1GAP PMPCA GNB5 COPZ2 AGO2 DECR2 MAPKBP1 DNAJA2 WASHC3 NR2F6 NPBWR2 KAZN FBLN2 CLSTN3 ALDH1A3
IL16 FLJ42627 STUM HTR3A EPS8 FKBP1A OR10J1 AGL INF2 ST3GAL6 CYTH1 ADCY9 EPB41L3 C11orf71 NPHP4 BTF3P11 ATF4 ESR1 FBXW10B PMP22 XK TBC1D1 PRCP

Down-regulated or lower (69):
- ACSL5 (acyl-CoA synthetase long chain family member 5)
- ACYP2 (acylphosphatase 2)
- ADAMTS7 (ADAM metallopeptidase with thrombospondin type 1 motif 7)
- AICDA (activation induced cytidine deaminase)
- AIF1 (allograft inflammatory factor 1)
- AMIGO2 (adhesion molecule with Ig like domain 2)
- ANK2 (ankyrin 2)
- API5 (apoptosis inhibitor 5)
- ARHGAP25 (Rho GTPase activating protein 25)
- ARID1A (AT-rich interaction domain 1A)
- ATAD2 (ATPase family AAA domain containing 2)
- ATP9A (ATPase phospholipid transporting 9A)
- BMX (BMX non-receptor tyrosine kinase)
- CA14 (carbonic anhydrase 14)
- CA4 (carbonic anhydrase 4)
- CACYBP (calcyclin binding protein)
- CALY (calcyon neuron specific vesicular protein)
- CARMIL1 (capping protein regulator and myosin 1 linker 1)
- CASP10 (caspase 10)
- CCL5 (C-C motif chemokine ligand 5)
- CD33 (CD33 molecule)
- CDC42SE1 (CDC42 small effector 1)
- CDV3 (CDV3 homolog)
- CEP68 (centrosomal protein 68)
- CFLAR (CASP8 and FADD like apoptosis regulator)
- CHRNA4 (cholinergic receptor nicotinic alpha 4 subunit)
- CHRNG (cholinergic receptor nicotinic gamma subunit)
- COL10A1 (collagen type X alpha 1 chain)
- CORO1A (coronin 1A)
- CPNE6 (copine 6)
- CRB1 (crumbs cell polarity complex component 1)
- CRYGC (crystallin gamma C)
- CSPG4 (chondroitin sulfate proteoglycan 4)
- CTTN (cortactin)
- CYLD (CYLD lysine 63 deubiquitinase)
- CYP3A43 (cytochrome P450 family 3 subfamily A member 43)
- DAXX (death domain associated protein)
- DHRS2 (dehydrogenase/reductase 2)
- DIRAS3 (DIRAS family GTPase 3)
- DRAM1 (DNA damage regulated autophagy modulator 1)
- DTX2 (deltex E3 ubiquitin ligase 2)
- EHMT1 (euchromatic histone lysine methyltransferase 1)
- EML3 (EMAP like 3)
- FAM131B (family with sequence similarity 131 member B)
- FDFT1 (farnesyl-diphosphate farnesyltransferase 1)
- FGA (fibrinogen alpha chain)
- GATA3 (GATA binding protein 3)
- GOLGA2 (golgin A2)
- GPR161 (G protein-coupled receptor 161)
- H2BC8 (H2B clustered histone 8)
- HDC (histidine decarboxylase)
- HMGA2 (high mobility group AT-hook 2)
- KCNK5 (potassium two pore domain channel subfamily K member 5)
- LINC00574 (long independently transcribed non-coding RNA 574)
- MIA2 (MIA SH3 domain ER export factor 2)
- MPP3 (MAGUK p55 scaffold protein 3)
- NTRK2 (neurotrophic receptor tyrosine kinase 2)
- PIGB (phosphatidylinositol glycan anchor biosynthesis class B)
- PPWD1 (peptidylprolyl isomerase domain and WD repeat containing 1)
- RAC2 (Rac family small GTPase 2)
- SH3BP5 (SH3 domain binding protein 5)
- SLC37A4 (solute carrier family 37 member 4)
- SMC1A (structural maintenance of chromosomes 1A)
- TCERG1 (transcription elongation regulator 1)
- TFAP2A (transcription factor AP-2 alpha)
- TMEM97 (transmembrane protein 97)
- TRAPPC6A (trafficking protein particle complex subunit 6A)
- ULK2 (unc-51 like autophagy activating kinase 2)
- XBP1 (X-box binding protein 1)
